Gene set: CPC007 HA1E 24H-ncgc00183255-01-10.0
Species: Homo sapiens
Database: Enrichr library LINCS L1000 Chem Pert
Set type: genes differentially expressed after treatment with a drug or compound
Resource: https://clue.io/

Up-regulated or higher (91):
- LDLRAP1 (low density lipoprotein receptor adaptor protein 1)
- KCNN4 (potassium calcium-activated channel subfamily N member 4)
- LILRA5 (leukocyte immunoglobulin like receptor A5)
- PVR (PVR cell adhesion molecule)
- ODR4 (odr-4 GPCR localization factor homolog)
- LRFN4 (leucine rich repeat and fibronectin type III domain containing 4)
- ABI2 (abl interactor 2)
- RAB2A (RAB2A, member RAS oncogene family)
- KCNQ1 (potassium voltage-gated channel subfamily Q member 1)
- LONP2 (lon peptidase 2, peroxisomal)
- NEU2 (neuraminidase 2)
- IGHM (immunoglobulin heavy constant mu)
- CPOX (coproporphyrinogen oxidase)
- IMPG1 (interphotoreceptor matrix proteoglycan 1)
- ALG12 (ALG12 alpha-1,6-mannosyltransferase)
- DCAF6 (DDB1 and CUL4 associated factor 6)
- AOX1 (aldehyde oxidase 1)
- CEP104 (centrosomal protein 104)
- CCND2 (cyclin D2)
- ZSCAN32 (zinc finger and SCAN domain containing 32)
- C1orf116 (chromosome 1 open reading frame 116)
- ITPK1 (inositol-tetrakisphosphate 1-kinase)
- SGF29 (SAGA complex associated factor 29)
- TFDP1 (transcription factor Dp-1)
- IDUA (alpha-L-iduronidase)
- RAD50 (RAD50 double strand break repair protein)
- ZNHIT2 (zinc finger HIT-type containing 2)
- ZNF787 (zinc finger protein 787)
- DYNC1LI2 (dynein cytoplasmic 1 light intermediate chain 2)
- GRWD1 (glutamate rich WD repeat containing 1)
- PCLAF (PCNA clamp associated factor)
- TPI1 (triosephosphate isomerase 1)
- INKA2 (inka box actin regulator 2)
- ZNHIT6 (zinc finger HIT-type containing 6)
- PPP2R5D (protein phosphatase 2 regulatory subunit B'delta)
- RETSAT (retinol saturase)
- CMC2 (C-X9-C motif containing 2)
- PSG1 (pregnancy specific beta-1-glycoprotein 1)
- AHCYL2 (adenosylhomocysteinase like 2)
- ENDOU (endonuclease, poly(U) specific)
- TGFB2 (transforming growth factor beta 2)
- TAF1A (TATA-box binding protein associated factor, RNA polymerase I subunit A)
- ITPR2 (inositol 1,4,5-trisphosphate receptor type 2)
- TRAPPC2 (trafficking protein particle complex subunit 2)
- PRPF18 (pre-mRNA processing factor 18)
- BRCA1 (BRCA1 DNA repair associated)
- CAPG (capping actin protein, gelsolin like)
- PROM1 (prominin 1)
- LIMCH1 (LIM and calponin homology domains 1)
- AGER (advanced glycosylation end-product specific receptor)
- ZNF783 (zinc finger protein 783)
- LMX1B (LIM homeobox transcription factor 1 beta)
- POLR2B (RNA polymerase II subunit B)
- NUDT21 (nudix hydrolase 21)
- APOE (apolipoprotein E)
- CPNE6 (copine 6)
- UBAP2L (ubiquitin associated protein 2 like)
- IFNGR1 (interferon gamma receptor 1)
- ZNF512B (zinc finger protein 512B)
- SYNRG (synergin gamma)
- CXCL2 (C-X-C motif chemokine ligand 2)
- CASP6 (caspase 6)
- TRAM2 (translocation associated membrane protein 2)
- PDX1 (pancreatic and duodenal homeobox 1)
- PVALB (parvalbumin)
- CA4 (carbonic anhydrase 4)
- UTP25 (UTP25 small subunit processome component)
- WASHC3 (WASH complex subunit 3)
- RASGRP2 (RAS guanyl releasing protein 2)
- GATA3 (GATA binding protein 3)
- CST6 (cystatin E/M)
- HSPA1L (heat shock protein family A (Hsp70) member 1 like)
- SZRD1 (SUZ RNA binding domain containing 1)
- KLHL9 (kelch like family member 9)
- IL21R (interleukin 21 receptor)
- HDAC6 (histone deacetylase 6)
- IDS (iduronate 2-sulfatase)
- KDELR2 (KDEL endoplasmic reticulum protein retention receptor 2)
- PPP1R13L (protein phosphatase 1 regulatory subunit 13 like)
- DTNB (dystrobrevin beta)
- TMEM156 (transmembrane protein 156)
- APOA1 (apolipoprotein A1)
- OR1D2 (olfactory receptor family 1 subfamily D member 2)
- CTBP2 (C-terminal binding protein 2)
- ZNHIT3 (zinc finger HIT-type containing 3)
- EI24 (EI24 autophagy associated transmembrane protein)
- KNL1 (kinetochore scaffold 1)
- P4HA2 (prolyl 4-hydroxylase subunit alpha 2)
- CSF2RA (colony stimulating factor 2 receptor subunit alpha)
- EPHA7 (EPH receptor A7)
- ZNF79 (zinc finger protein 79)

Down-regulated or lower (113):
- ABCA2 (ATP binding cassette subfamily A member 2)
- ABCE1 (ATP binding cassette subfamily E member 1)
- AGBL2 (AGBL carboxypeptidase 2)
- AICDA (activation induced cytidine deaminase)
- AKT1 (AKT serine/threonine kinase 1)
- ANGEL2 (angel homolog 2)
- ANPEP (alanyl aminopeptidase, membrane)
- AOX1 (aldehyde oxidase 1)
- AP3D1 (adaptor related protein complex 3 subunit delta 1)
- APBB2 (amyloid beta precursor protein binding family B member 2)
- APOOL (apolipoprotein O like)
- ARHGAP28 (Rho GTPase activating protein 28)
- ARID3B (AT-rich interaction domain 3B)
- ARID5B (AT-rich interaction domain 5B)
- ASMT (acetylserotonin O-methyltransferase)
- ASPH (aspartate beta-hydroxylase)
- ATP2A3 (ATPase sarcoplasmic/endoplasmic reticulum Ca2+ transporting 3)
- ATXN7L1 (ataxin 7 like 1)
- BABAM2 (BRISC and BRCA1 A complex member 2)
- BBS4 (Bardet-Biedl syndrome 4)
- BTD (biotinidase)
- BUB1 (BUB1 mitotic checkpoint serine/threonine kinase)
- C14orf93 (chromosome 14 open reading frame 93)
- C6orf62 (chromosome 6 open reading frame 62)
- CA12 (carbonic anhydrase 12)
- CACNB1 (calcium voltage-gated channel auxiliary subunit beta 1)
- CACYBP (calcyclin binding protein)
- CALM1 (calmodulin 1)
- CBFA2T2 (CBFA2/RUNX1 partner transcriptional co-repressor 2)
- CCDC25 (coiled-coil domain containing 25)
- CCDC59 (coiled-coil domain containing 59)
- CCDC91 (coiled-coil domain containing 91)
- CCL18 (C-C motif chemokine ligand 18)
- CCL8 (C-C motif chemokine ligand 8)
- CD47 (CD47 molecule)
- CD55 (CD55 molecule (Cromer blood group))
- CD58 (CD58 molecule)
- CD7 (CD7 molecule)
- CDH8 (cadherin 8)
- CDK16 (cyclin dependent kinase 16)
- CDKN2D (cyclin dependent kinase inhibitor 2D)
- CEACAM5 (CEA cell adhesion molecule 5)
- CEP97 (centrosomal protein 97)
- CHIC2 (cysteine rich hydrophobic domain 2)
- CIAPIN1 (cytokine induced apoptosis inhibitor 1)
- CILP (cartilage intermediate layer protein)
- CNOT3 (CCR4-NOT transcription complex subunit 3)
- CNOT8 (CCR4-NOT transcription complex subunit 8)
- COCH (cochlin)
- CPLANE1 (ciliogenesis and planar polarity effector complex subunit 1)
- CREB1 (cAMP responsive element binding protein 1)
- CREBBP (CREB binding lysine acetyltransferase)
- CRYAB (crystallin alpha B)
- CSTF2T (cleavage stimulation factor subunit 2 tau variant)
- DCAF8 (DDB1 and CUL4 associated factor 8)
- DCK (deoxycytidine kinase)
- DCUN1D4 (defective in cullin neddylation 1 domain containing 4)
- DDX3X (DEAD-box helicase 3 X-linked)
- DEFB1 (defensin beta 1)
- DHRS12 (dehydrogenase/reductase 12)
- DHX9 (DExH-box helicase 9)
- DLK2 (delta like non-canonical Notch ligand 2)
- DNAH3 (dynein axonemal heavy chain 3)
- DOT1L (DOT1 like histone lysine methyltransferase)
- DUSP3 (dual specificity phosphatase 3)
- DYNC2LI1 (dynein cytoplasmic 2 light intermediate chain 1)
- ELAVL4 (ELAV like RNA binding protein 4)
- ENO1 (enolase 1)
- ESR1 (estrogen receptor 1)
- FLAD1 (flavin adenine dinucleotide synthetase 1)
- FMO2 (flavin containing dimethylaniline monoxygenase 2)
- FOS (Fos proto-oncogene, AP-1 transcription factor subunit)
- FOXG1 (forkhead box G1)
- FXR1 (FMR1 autosomal homolog 1)
- GADD45B (growth arrest and DNA damage inducible beta)
- GALNT10 (polypeptide N-acetylgalactosaminyltransferase 10)
- GAPDH (glyceraldehyde-3-phosphate dehydrogenase)
- GBP2 (guanylate binding protein 2)
- GGTLC2 (gamma-glutamyltransferase light chain 2)
- GM2A (ganglioside GM2 activator)
- GNAT1 (G protein subunit alpha transducin 1)
- GNS (glucosamine (N-acetyl)-6-sulfatase)
- GRM4 (glutamate metabotropic receptor 4)
- GTF2E2 (general transcription factor IIE subunit 2)
- HILPDA (hypoxia inducible lipid droplet associated)
- IGFBP2 (insulin like growth factor binding protein 2)
- IPO9 (importin 9)
- IQGAP1 (IQ motif containing GTPase activating protein 1)
- JMJD7 (jumonji domain containing 7)
- LSM14A (LSM14A mRNA processing body assembly factor)
- LSR (lipolysis stimulated lipoprotein receptor)
- MAPKAPK2 (MAPK activated protein kinase 2)
- MYL9 (myosin light chain 9)
- MYO1F (myosin IF)
- NAXD (NAD(P)HX dehydratase)
- NOTCH1 (notch receptor 1)
- PIGH (phosphatidylinositol glycan anchor biosynthesis class H)
- PPIB (peptidylprolyl isomerase B)
- PPID (peptidylprolyl isomerase D)
- PPP1R17 (protein phosphatase 1 regulatory subunit 17)
- RAB11B (RAB11B, member RAS oncogene family)
- RADX (RPA1 related single stranded DNA binding protein, X-linked)
- RAI14 (retinoic acid induced 14)
- RBM48 (RNA binding motif protein 48)
- RECK (reversion inducing cysteine rich protein with kazal motifs)
- STIMATE (STIM activating enhancer)
- TM9SF3 (transmembrane 9 superfamily member 3)
- TP53BP1 (tumor protein p53 binding protein 1)
- TSPAN3 (tetraspanin 3)
- WASF3 (WASP family member 3)
- WIPI1 (WD repeat domain, phosphoinositide interacting 1)
- XBP1 (X-box binding protein 1)
- ZNF10 (zinc finger protein 10)
